CPC009 MCF7 6H-BRD-K26211296-10.0
Homo sapiens, Enrichr library LINCS L1000 Chem Pert

Set type: genes differentially expressed after treatment with a drug or compound
Resource: https://clue.io/

Up-regulated or higher (35):
- CD84 (CD84 molecule)
- NPRL3 (NPR3 like, GATOR1 complex subunit)
- APOOL (apolipoprotein O like)
- MTF2 (metal response element binding transcription factor 2)
- EPS8L2 (EPS8 signaling adaptor L2)
- CHD3 (chromodomain helicase DNA binding protein 3)
- CEND1 (cell cycle exit and neuronal differentiation 1)
- CHRNA3 (cholinergic receptor nicotinic alpha 3 subunit)
- IFT122 (intraflagellar transport 122)
- ADM (adrenomedullin)
- IFNA2 (interferon alpha 2)
- DSP (desmoplakin)
- PDGFRA (platelet derived growth factor receptor alpha)
- PTN (pleiotrophin)
- KBTBD11 (kelch repeat and BTB domain containing 11)
- HNF4A (hepatocyte nuclear factor 4 alpha)
- CR2 (complement C3d receptor 2)
- C2CD2L (C2CD2 like)
- FLJ42627 (uncharacterized LOC645644)
- BTD (biotinidase)
- AURKA (aurora kinase A)
- ABCA1 (ATP binding cassette subfamily A member 1)
- G6PC2 (glucose-6-phosphatase catalytic subunit 2)
- CRBN (cereblon)
- NUDT7 (nudix hydrolase 7)
- GNS (glucosamine (N-acetyl)-6-sulfatase)
- PTPRF (protein tyrosine phosphatase receptor type F)
- CD320 (CD320 molecule)
- SPDL1 (spindle apparatus coiled-coil protein 1)
- ELK4 (ETS transcription factor ELK4)
- CDKN2A (cyclin dependent kinase inhibitor 2A)
- APOE (apolipoprotein E)
- ESR1 (estrogen receptor 1)
- MPC2 (mitochondrial pyruvate carrier 2)
- ITSN1 (intersectin 1)

Down-regulated or lower (24):
- IGFBP1 (insulin like growth factor binding protein 1)
- DDX19A (DEAD-box helicase 19A)
- PRB1 (proline rich protein BstNI subfamily 1)
- PTPRF (protein tyrosine phosphatase receptor type F)
- ADCK2 (aarF domain containing kinase 2)
- RNPS1 (RNA binding protein with serine rich domain 1)
- PRDX6 (peroxiredoxin 6)
- ATP5MG (ATP synthase membrane subunit g)
- TCF20 (transcription factor 20)
- FAM163A (family with sequence similarity 163 member A)
- APBB2 (amyloid beta precursor protein binding family B member 2)
- PPP1R17 (protein phosphatase 1 regulatory subunit 17)
- ERG28 (ergosterol biosynthesis 28 homolog)
- ARPP19 (cAMP regulated phosphoprotein 19)
- ALOX5AP (arachidonate 5-lipoxygenase activating protein)
- BEX4 (brain expressed X-linked 4)
- DBH (dopamine beta-hydroxylase)
- NUCB1 (nucleobindin 1)
- RAB31 (RAB31, member RAS oncogene family)
- AKR1C1 (aldo-keto reductase family 1 member C1)
- CD7 (CD7 molecule)
- CAPN10 (calpain 10)
- GGCX (gamma-glutamyl carboxylase)
- GGA2 (golgi associated, gamma adaptin ear containing, ARF binding protein 2)
